RIPK3 knockdown 96h A549
Homo sapiens, Enrichr library L1000 Kinase and GPCR Perturbations

Set type: genes differentially expressed after knockdown, knockout, mutation or overexpression of the named gene
Resource: https://clue.io/

Up-regulated or higher (300):
ABCC6, ABCG5, ACOXL, ADAM3A, ADAMTS20, ADCY10, ADGRL4, ADM2, ADRA1A, ADRA1B, AFAP1, AKAP5, AKR1C4, ANKRD36BP2, ARMC9, ASIP, ASMTL-AS1, ATP10A, BACH2, BCL2, BCO1, BPESC1, BPNT1, BTBD8, BTG4,
C3orf36, CABP5, CACNG3, CARF, CCAR2, CCDC181, CCPG1, CDHR2, CEACAM4, CFAP68, CHRNB3, CHRNB4, CLCA3P, CNKSR2, CNTN5, CNTN6, CPD, CPN1, CPVL, CRYBA1, CSF3R, CSH1, CSH2, CSHL1, CTAGE11P,
CYLC1, CYP4F11, CYRIB, CYSLTR1, DBF4B, DCAF1, DCC, DDIT3, DELEC1, DHX34, DKFZP434C153, DMP1, DOC2A, DOP1A, DRICH1, DSTYK, ELOA2, EPHA5, ERBB3, ETV1, EXOSC1, FAABTP, FAM13C, FAM186A, FBXL18,
FBXO42, FCGR1A, FETUB, FLJ11292, FN3K, FOXD3, FOXE3, FOXF1, FRMD4A, FRS2, GABRR1, GADD45A, GALR1, GCM2, GFM1, GH1, GH2, GLE1, GNB1L, GNGT1, GNL3LP1, GNRH1, GP6, GPER1, GPR135,
GRIN2D, GRK4, GTPBP10, HDAC11, HIF3A, HRH1, HYI, IFNA16, IFNA5, ITGB1, JCAD, JHY, KAZN, KCNA2, KCNK13, KLF4, KLHL4, KLHL7, KLRA1P, KNL1, KPNA5, KRTAP9-9, LAMB4, LBX1, LCOR,
LILRP2, LIN37, LINC00588, LINC01587, LOC100131298, LOC100287483, LOC145678, LOC1720, LOC220077, LOC339290, LOC441204, LOC57399, MAPKAPK2, MARS1, MAU2, MED22, MEG3, MFSD6, MGC4859, MIA2, MIEF1, MLNR, MNAT1, MTAP, MTHFD2L,
MTMR7, MUSK, MYB, MYO5A, NABP1, NAG18, NBR2, NCAM1, NCOA2, NDST1, NEUROG2, NPHP1, NR1H4, NT5C2, NTRK1, OBSL1, OGFOD3, OPN1SW, OR2B2, OR2B6, OR2F2, OR7C2, OR7E24, OR7E47P, OR7E87P,
ORAI2, OSGIN2, OTUD7B, PARP11, PCDHA2, PCDHB17P, PDE6B, PDE6C, PEX16, PKD2L2, PLPPR4, PNRC1, POLR1HASP, POU1F1, PPIAL4A, PRO2012, PRPF6, PTH, PTPRJ, PTTG2, RABEP1, RAD21L1, RARB, RARS2, RBMXL2,
RFPL1, RFPL3S, RFX3, RGS3, RNF17, RNF2, RPGRIP1, RPL3, RPL37, RPL7, RPL8, RPL9, RPS3A, RRN3P1, RXRG, SAYSD1, SCAPER, SCN8A, SEC31B, SEMA3F, SERTAD2, SETDB1, SIKE1, SLC17A2, SLC22A11,
SLC35C1, SLC35F5, SLC37A1, SLC38A10, SLC4A10, SLC66A3, SLC6A5, SMAD5-AS1, SMIM8, SOX18, SP2, SPATA31F2P, SPICE1, SPO11, SPP2, STARD8, SYT17, TAFAZZIN, TAS2R7, TAS2R8, TAS2R9, TAT, TBCE, TBR1, TBX6,
TEC, TEF, TEX12, TEX15, THPO, TMOD2, TNP2, TOB2, TPT1, TRMT44, TRO, TRPC5, TRPC7, TTTY2, TUT7, UBQLN3, UBTD1, ULK1, UPB1, VASH1, VPS37C, VPS41, VPS9D1, WIPI1, WNT3,
ZBTB33, ZBTB7C, ZFAND3, ZHX3, ZNF132, ZNF157, ZNF221, ZNF225, ZNF287, ZNF343, ZNF355P, ZNF440, ZNF480, ZNF493, ZNF549, ZNF674, ZNF688, ZNF695, ZNF696, ZNF749, ZNF770, ZNF780B, ZNF821, ZPR1P1, ZXDB

Down-regulated or lower (300):
AASS ACADS ADAM19 ADH7 AGMAT AKAP8 ALKBH4 ALOX15 AMN ANAPC13 ANP32A AOPEP AP1B1 API5 APOLD1 ARHGAP11A ARMC6 ASAP1-IT1 ASPH ASTE1 AVEN B4GALT2 BARX2 BIN3-IT1 BORCS6
BORCS8 BUB1 C14ORF56 C1QBP CACNA1B CALM1 CBLB CBR1 CCL17 CCNO CCNT1 CCSER2 CD24 CD70 CD82 CDC25A CDC50A CDKN1C CDKN2B CFAP20 CHAF1A CHRNE CIAPIN1 CIC CLASP1
CLCN1 CLCN5 CLCNKB CLN5 CLSTN1 CMC2 CNOT1 CNPY2 CNPY4 COA1 COPS7B COX17 COX6B1 CRK CRY2 CSK CSNK1G2 CSTF2 CTSL CYP24A1 DCBLD2 DCK DCTN2 DCTPP1 DLG4
DNMT1 DOCK1 DSG2 EBP EEF1AKMT2 EIF2B3 ELAVL3 EMC1 EML3 ENO3 ENOPH1 ERN2 EXO1 EXT1 EXTL3 FAF1 FAM162A FAM174C FAM89B FANCC FARS2 FARSA FBRS FBXO40 FEZ2
FHL3 FLJ11710 FTSJ1 FXR1 G6PD GALK2 GCNT3 GDF15 GFRA3 GINS3 GLMN GLYR1 GOLGA2P5 GOLGA8A GPS1 GTF2A2 HAND2 HAUS5 HCG26 HERC3 HEXA HJURP HMGB1 HMGB3 HNRNPUL2
HS3ST3B1 ICMT IL4 INPP5B INTS6 IPO7 IQSEC3 ITGAE IZUMO4 KCNC2 KCNH4 KCNK7 KIF1C KIFC3 KLHL41 LCMT1 LHX5 LMNA LNPEP LOC254896 LRRC14 LRRC20 LRRC40 LRRFIP2 LTBP2
MAF MAP2K1 MARCHF5 MATCAP2 MCRS1 MCTS1 MED31 MEN1 METTL1 METTL22 MGAT5 MIA MIS18A MLEC MPI MRPL33 MRPS28 MRPS7 MTNR1B MYCN MYL10 MYOZ1 NAA80 NCAPH NCLN
NDUFA3 NDUFA9 NDUFB11 NEK1 NFU1 NME1 NMRK2 NUDT18 NUP155 ORMDL2 OXA1L PA2G4 PARP1 PCBP2 PCNX1 PDCD4 PDPK1 PDPR PEBP1 PFN1 PGK1 PHB2 PHKA1 PIDD1 PIGF
PKMYT1 PKN1 PLCB3 PLEK2 PLSCR3 PMM1 POLG POLQ POU2F2 PPOX PRDX6 PROCR PSMB6 PTGER3 PTPN18 PUF60 PYGL QTMAN RAB7A RAF1 RBP3 RCE1 RDH11 RECQL4 RER1
RHCG RIPOR1 RLIG1 RMND5A RNASEH2A RNF141 RPL18 RPL39 RPS20 RPS6KB2 RRM1 RRM2 RTL8C SCEL SEMA3B SEMA3C SEMA4G SEPTIN10 SEPTIN11 SF3B3 SFXN3 SIRAL2 SLC4A7 SMAD9 SMARCAL1
SNRNP25 SPG21 SPHK2 SPRR2C SRSF10 STK11 SUB1 SUN2 SZRD1 TACC1 TECR THADA TIMM10 TINF2 TMBIM4 TMEM109 TMEM134 TMEM186 TNFRSF1A TNPO1 TPI1 TRAF2 TRDMT1 TSR2 TTLL3
TUBA4B TUBG2 UBA3 UBE2E3 UBE2M UMPS UNG USP39 UXT VWA1 WAS WASHC3 WDCP WDR76 WIPF1 WNT16 WNT8B WTAP ZC3H7A ZDHHC18 ZDHHC6 ZNF3 ZNF32 ZNF574 ZNF692
